Organism: Homo sapiens
Source: Harmonizome dataset LINCS L1000 CMAP Chemical Perturbation Consensus Signatures
Set type: small molecule perturbation
Association: gene-small molecule associations by differential expression of gene following small molecule perturbation
Measurement: gene expression by L1000 assay

Increased expression (279):
RPIA, HS6ST1, ATP2B3, NSMF, NOP16, DNAAF5, RAB35, URB2, AHSP, BOP1, KCNQ3, PRR7, DDX51, RAB14, WDR43, NOP56, DPM2, GABRD, FPGS, PUS1, NEUROD6, GPR50, ETV3, DDX31, DBH,
ACKR2, DNAJC7, GPR52, GLRA2, RNF208, MTPAP, DLST, TAAR3P, UTP20, GTPBP4, GUCA1B, NIP7, PRDM11, PLA2G2E, GATAD2A, ARPC5L, RFX2, BTBD1, GPR12, KRT37, NOP2, CCDC85C, LZTFL1, TMEM259, BTNL3,
TRHR, DSCAM, GEMIN7, GSK3A, ACTR5, MX2, ATP1A3, PRMT1, KMT5A, DNAH3, SPHK1, ZNF696, CDK9, EDN1, TRIM25, EPB42, XYLB, CHD1, CHRNA3, ANXA6, SNAPC4, CLASRP, AKT2, PRPF19, C3orf52,
RASA3, PIP5K1A, GJD2, MAP3K13, PRMT7, SAMD4B, H1-0, RGS6, TRAF4, NCLN, LY86, SERPINB8, BLTP2, ATP13A2, SLC38A12, GRAP2, ABR, TRMT61A, CACTIN, SNAI1, ADCYAP1R1, TFAM, PDSS1, LRRFIP2, SPRING1,
MICAL2, CD1C, IRF2BP1, SLC4A1, RCC1, UBE2G2, SLC7A6, CLEC1A, HMBS, TTC27, AP1S1, AQP4, SLC25A15, GRIN1, SLC52A2, MTF2, ETS1, ZNF593, CHAT, RRP9, ATF7, KLC2, TGIF2, WDR3, OR2H2,
ETS2, PNO1, GPX1, ACVR2B, CEBPA, ALAS2, TOM1L2, HHEX, HNRNPUL2, TAOK2, KCNS1, MTMR12, YY1, MAX, NOC3L, SYNCRIP, ELL, TPSG1, OLA1, GRWD1, GPR35, BYSL, GNB2, PAXBP1, ADAMTS13,
KRT9, SLC66A2, AGPAT3, PEX16, PPP4C, PTDSS2, PTRH2, SNN, DDX39A, GCFC2, TNFRSF10C, DDIT3, SIPA1L3, RIGI, ZSCAN5A, GART, ADORA1, HRH2, SLC19A1, TWNK, SFXN3, QTRT1, HPD, ATOH1, THUMPD2,
PCBP3, KRR1, MRPL4, UTP14A, BCL7A, EPB41, IKZF4, UBE2N, EIF2S1, MARK2, RNF138, NUBP2, SPPL2B, TUBB4B, EIF3B, RETN, DAPK2, TBX10, SERPINE1, TNFRSF10D, LMO3, TRPM6, RPL36, FASTKD4, SSUH2,
XRCC3, DEXI, NLE1, LONRF3, MAS1, TBC1D8B, PFDN6, MAFK, SAMD4A, CCT8, ZNF202, ABCG4, CYP1A1, PTPN3, RPS28, TSSC4, TPD52L2, ARHGEF10, CRYBB2, RASGRP2, RHOB, P2RX3, FZD8, HKDC1, STMN3,
POM121, TESC, RAB31, PYY, PDGFA, SRSF6, SIT1, CPVL, PDAP1, SLC25A37, GTF3C4, ABCF2, TGFA, ZNF197, VWA7, GET1, NACC2, TAL1, RBBP9, MAK16, EIF2B2, AEN, CLPTM1, POLR1F, NPM3,
IER3, GRK2, IL19, ZNF286A, ABCE1, USP39, AMBN, RABL6, RARB, CNTFR, DNAH6, LSM14A, PLEK2, KIFC1, SLC12A4, COL8A1, PLAAT2, GNL3, GNA15, DMTN, PUS7, EFR3B, DNASE1L2, ILK, CERT1,
HOXB9, RETSAT, PWP2, HYDIN

Decreased expression (237):
PDZRN3, SPG11, ATP6V0E1, FBLN1, VPS39, CSN1S1, TRAPPC11, SRP14, UBE2L6, RAB5B, PBLD, ADCY10, RTL8A, RECK, FBXL5, RUNX1T1, ZNF223, PLPPR1, BTN3A3, SLC35E2B, VPS50, TMPRSS15, MPPED2, RFPL1S, IFI16,
DCN, RALYL, PRKD1, RAP1A, MICU1, TMEM258, HTR2C, SPG21, SSR2, PPA2, FMO1, SSPN, RPA1, IDH1, TMEM35A, MANEA, GAS1, ICMT, LRP4, IRF2, TRPS1, TSBP1, ACP3, CXCL12, N4BP1,
PLA2G12A, S100PBP, B3GALT4, ABCA8, ROR1, P2RY10, VPS52, ABCG1, FMOD, PSMB9, SNAP23, ADAMTS3, LALBA, HECW1, ECH1, PPIE, HSD17B4, KERA, TMEM144, HAX1, MYO9A, IGF2R, SGCD, ACOT13, ZNF671,
EXOC7, ZNF268, PPEF2, BRD8, MCCC2, TRAPPC13, DAZL, GABRR1, PIGB, BLTP1, APH1B, LAPTM4A, OLFML3, AGA, COLEC12, FHOD3, PCYOX1L, PPWD1, PPIEL, ATP5PB, SHOX2, HARS2, SMARCA2, BTN3A1, SKIC3,
NEB, SLC2A4, CNOT1, OARD1, ENAH, TCF12, MED23, BAHD1, TBC1D9, WLS, PLAAT1, S100A4, RSF1, HMGCL, OR2B6, CLEC2B, PCDHB8, KLHDC2, PHF14, GBP2, UGT8, SERPINB6, TBC1D5, RNF5, CTSL,
UFC1, PPT1, SMC1A, TRAPPC6A, MRNIP, ZNF532, MFAP1, TMEM134, HSPB3, CPEB1, LDB1, NMU, COMMD3, CPB1, COX7C, PLAGL1, PRKAR1A, MAP2K7, CYLC2, UQCRB, EMC2, KRTAP9-9, C1R, CAT, BCHE,
LRRTM4, ZKSCAN4, NBR1, SEMA3A, RPL37, PLCL2, SEMG1, PYHIN1, TKTL1, RALBP1, ANKRA2, C14orf93, TMEM109, SMARCC2, RNF111, GLI3, IK, IST1, RASA1, CDKN1C, MAGEF1, TLR3, ANK2, ACAA2, ST8SIA1,
SYNDIG1, SEMA3C, MAGED2, PSMB8, POLR1HASP, EHHADH, APOD, OR1E1, PNISR, KMO, GNAT3, FOLH1B, BTN3A2, ADAMTS20, TMEFF1, SEMA3E, SUOX, FBXL7, PIK3R3, SYNRG, ZBTB3, DAAM2, CTSF, CADPS, TDP2,
DIAPH3, PRSS16, DNALI1, ULK2, ZPBP, SERPING1, IRF1, ANKRD7, SOX15, COL4A6, RGS20, MTMR3, MXRA5, BTC, NEK1, ZC3H11A, FBXO4, STXBP5L, MANSC1, PPCS, GRK4, ANKRD55, LAMTOR3, NID2, HCP5,
CACNA1C, NSG1, C14orf132, CSN2, CRYZ, SH3BGRL, SVEP1, ZNF205-AS1, MAGEA8, ZEB2, MYCN, ITM2A

Gene set: BRD-K59491389
